Bcl9/9l Colorectal tumor Knockout GSE60837
Mus musculus, Enrichr library RNA-Seq Disease Gene and Drug Signatures from GEO

Study: GSE60837
Set type: genes differentially expressed between conditions of a GEO RNA-seq study
Resource: http://www.ncbi.nlm.nih.gov/geo/

Up-regulated or higher (499):
Trap1, Slfn4, Iqgap2, Psmb9, Ehf, H2-T23, Vil1, Slc5a1, Krt20, Erap1, Gm5537, Ckb, Ifit2, Bcl2l14, Vdr, Sack1e, Atp1b1, St6galnac6, Sema4g, Sigmar1, Tm4sf20, mt-Nd2, Tmprss2, Gpa33, Myo15b,
Acly, Nsun2, Id1, H2-DMa, Lgals4, Uba52, Gm12918, Rps10, Tnfrsf1b, Cdhr5, Etl4, Myo5c, Acot11, Galnt4, Baiap2l1, Tns4, Krt15, Spint2, Capn1, Suclg2, Oasl2, Cdcp1, Gvin1, Rpl14, Rasef,
Rpl19, Gm13394, Ca2, Arhgef5, Anxa2, Ano9, Gas6, Ifit1bl1, Cdhr2, Idi1, C4bp, Hadh, Phgr1, Cldn7, Prss32, Rps15, Rpl23, Mcm6, Ppp1r1b, Calm3, Ido1, Trim31, Cib1, Rps6, Gm7536,
Adgrg7, Cd74, Krt8, Ckmt1, Stat1, Lrp1, Casp7, Sorl1, Hspd1, H2-Eb1, Sh2d4a, Prkar2a, Slc25a5, Rpl23a, Rplp2, Rack1, Lgals9, Degs2, Sat1, Ly6d, Irf8, Rps19, Eps8l3, Reg3b, Tifa,
Arrb1, mt-Co1, Irf1, Tspan8, Ttc39a, Spns2, Gvin5, Ywhah, Adgrl2, Fads2, Gm15500, Sdhd, Plcb3, Muc4, Krt84, Eef1a1, Eef1b2, Rpl10a, Rpl10a-ps1, Tpt1, Hdgf, Lgr4, Rps6-ps4, Limk2, Sqle, Fut8,
Kars1, Psme1, Tmem45b, Mgam, Ifi47, Pigr, Myo7b, Mapk13, B4galnt2, Miga1, Rpl34, Flnb, Tuba1c, Rpl36, Neurl3, Atp1a1, Dsc2, Erbb3, Prkci, Rps12-ps3, Naip6, Rpl18, Elovl5, Ttr, Wars1,
Serpinb5, Chdh, Pgk1, Myof, Tmcc3, Rpsa, Gbp7, Sel1l3, Nucleolin, Ifi27l2b, Srebf2, Rps2, Gbp2b, Txn1, Pfkp, Psmb10, Lad1, Camk1d, Mmp7, Tspan7, Sh3d19, Rps24, Iigp1, Clint1, Psmb8,
Duox2, Pdxdc1, Wfdc18, Hnf4a, Fuca1, Samhd1, Ccl6, Rpl27a, Rpl37rt, Bkgd, Kcnq1, Tmt1a3, Rps29, Slfn9, Dhx32, Plagl2, Alas1, Rps11, H2-Q2, Cdx2, Maoa, Rpl7a, Ifih1, Helz2, Rps28,
Mlph, Dgkz, Slc12a2, Cftr, Mtmr11, Rpl28-ps1, Cd14, Ihh, Rpl21, App, Onecut2, Tax1bp1, Rpl37a, Sestd1, Rab15, Eif4b, Lgals3, Rpl32, Psd4, Rps9, Tmem54, Cystm1, Atp11b, Plxnb2, Pls1,
Rpl11, Rps20, Dennd2d, Clock, Ucp2, Pkp1, Golm1, Rac1, Rps3a1, Sgpp2, Myc, Sectm1b, Rps17, Rps18, Cd38, Plekha6, Samd9l, Gbp2, Cbr2, Hmgcs2, Cluh, Clic6, Hspa9, Scml4, Adcy8,
Noxo1, Stat2, Myo6, Gm28661, Bltp2, Idh1, Trim25, Egln3, Rpl30-ps10, Ldha, Deptor, Tgm2, Ybx1, Dtx3l, Misp, Mgat4a, Tkt, Rps27a, Tmem236, Anxa7, Nox1, Prom1, Igtp, Rpl26, Rnf213,
Ahnak, Slc44a4, Rps3, Krt19, Tap2, Clic5, C2, Epcam, Pgd, Sfn, Naip1, Tmprss13, Tspan1, Lrrc66, Ceacam1, Klf5, Myo5b, Gvin2, Capn5, Fbp2, Pklr, Mcm5, Lgr6, Rps12, Vipr1,
Vill, Pld1, Parp9, Rpl3, Npm1, Muc13, Eef2, Srrm2, Itga6, Pon2, Slc16a1, Gmds, Top2a, Idh3b, Parp14, Hspa8, Txnip, Prpf8, Cldn15, Myh14, Rpl13, Eif3f, Il13ra1, Myh9, Pde7a,
Abcc3, Cd44, Eef1g, Gng12, Ahcyl2, Plet1, Shmt1, Paqr4, Pakap, Nfkbiz, Bdh1, Dnmt1, Heatr5a, Fryl, Tnip3, Khdc1a, H2-Aa, Unc13b, Krt4, Sephs2, Rps8, Myo1a, Zbp1, Rpl15, Xdh,
Rpl4, Ciita, Gpd1, Rpl8, Nadk, Abcd3, Elf3, B4galnt3, Gm9843, Myl7, Cnnm4, Pdlim1, Stk25, Clic1, Rpl37, Mapk3, Plpp2, Adcy6, Gpx1, Rps7, Atp8b1, Aldh1b1, B3galt2, Me1, Pla2g4a,
Kcne3, Tnfsf10, Aprt, Rpl9, Slc5a9, Mvp, Gucy2c, Ano1, Slc6a8, Tagln2, Hip1r, Rnf128, Psme2, Rbm47, Lima1, Irgm2, Rpl18a, Rps16, Gbp6, Lzts3, Ccnd1, Ipo5, Gvin-ps3, Cyp2c55, Smpd3,
Gpi1, Slc44a1, Nos2, F830016B08Rik, Clu, Rps5, Uhrf1, Acss2, Shroom3, Lrrc19, Trpm4, Gsr, Scd2, Eif2s3x, Gbp3, Rpl28, Plgrkt, Hr, Naip5, Ptprd, Ahcyl, Plac8, Mgam2-ps, H2-Ab1, Irf7,
Ptprk, Tap1, Gpx2, Taldo1, Slc26a2, Itpk1, Arhgap27, Nlrp6, Plekha2, Mboat1, Atic, Cmpk1, Fau, H2-DMb1, Ly6a, Ms4a8a, Rpl3-ps1, Ifi203, Acsl5, Impdh2, Casp1, Ly6c1, Rplp1, Rps4x, Slc35a3,
Mki67, Gm14226, Styk1, Cldn2, Oxct1, Clmn, Gss, Sqor, Myo1d, Fam3d, Lars2, Zfp36l2, Tnk2, Galnt7, Lpcat3, Emp2, Ugt2b34, Cdca7, Cdh1, Stom, Fos, Atp10b, Hk2, Clca3b, Gm10275,
Slc25a1, Ivns1abp, Rpl6, Fermt1, Ubd, Tgtp1, Net1, Cpd, Dhcr24, Ctse, Aacs, Lmna, Fam120a, Apob, Irgm1, Ctnnd1, Tmprss4, Cs, Rps3a2, Dok4, Rplp0, Tpt1-ps3, Perp

Down-regulated or lower (495):
Ctsl, Arpc2, Rnf149, Vmp1, Gm15459, Trip12, Parp1, Rere, Slc7a11, Neto2, Ptk7, Aff4, Dnajc10, Abhd12, Il6st, Eif4a2, Ptn, Lamb1, Ppia, Idh3a, Col12a1, Ptpro, Hes6, Lhpp, Lamc2,
Tent5c, Cnot6, Mapre1, Laptm4a, G3bp2, Col18a1, RP24-560O24, Slc38a2, Tacstd2, Ubb, Pdk4, Tmsb10, Ftl1, Slc16a10, Dnaja1, Slpi, Notum, Tubb4a, Sptan1, Aldoa, Eif1, Nav2, Rhoj, Ptp4a1, Rbms3,
Ppp4r2, Tmem176b, Flna, Csde1, H3f3a, Rbbp4, Apcdd1, Nptn, Gpld1, Lamp2, Tns3, Pnliprp1, Twsg1, Nkd1, Prkar1a, Proser2, Noct, Sprr2a1, Gnai3, Pla2g2f, Cemip, Anxa6, Trp53inp1, Fn1, Akr1a1,
Mt2, Itm2b, St14, Sdcbp, Papss2, 2510009E07Rik, Stat3, Mafg, Thbs1, Slc20a2, Wdr1, Sema3f, Mt3, Tgfbi, Ctsb, Calm1, Wls, Npc2, Col3a1, Tnfrsf19, Zfp266, Npc1, Lyz2, Cdc42, Plau,
Lgmn, Acsl3, Rab3gap1, Rdh9, BC005537, Desi2, Adamdec1, Plxnb1, Pls3, Lamc1, Chrnb1, Pnliprp2, Lcn2, mt-Nd1, Col5a2, Oat, Gdi2, Ddx17, Esyt3, Prox1, Vcp, Ext1, Hnrnph1, Ly6e, Itln1,
Txnrd1, Pten, Csnk1a1, Prex2, Calu, Pam, Man2a1, Slc41a1, Hnrnpu, Pisd, Rbm3, Acsl4, Slc14a1, Rdh10, Hif1a, Pglyrp1, Erich3, H2-Q4, mt-Cytb, Krt18, Chd4, Spink4, Cldn4, Tmem176a, Gnai1,
Epb41l2, Ctsd, Ccdc141, Gsdmc4, Tmod3, Atp10a, Nlk, Csrp1, Smpx, Ifitm2, Slc7a8, Scube1, Bmp7, Pea15a, Slc1a4, Pla2g2a, Ets2, Ptbp3, Bsg, Rell1, Tead2, Vopp1, Son, Dmbt1, Apoe,
Cdh11, Cald1, Rnf11, Marcksl1, Ptgs2, Aldh1l1, Pdia3, Eno1, Ephb6, Plagl1, Selenot, Hsp90ab1, Fasn, Sdc1, Mt4, Vim, Il1rl1, Mex3a, Yap1, Coxfa4, Igfbp4, Syk, Adam10, Sema7a, Scp2,
Sptbn2, Ptp4a2, Hacd2, Cyba, Rab6a, Tex15, Slc9a3, AC149090, Pabpc1, Parm1, Aspscr1, Arpc5, Akt2, Saa1, Ltbp1, Fstl1, mt-Atp6, Gsdma, Nono, Macf1, Hmgn1, Cxadr, Abcc2, Htra1, Cyb5b,
Zbtb38, Gapdh, Abhd2, Lama5, Morf4l2, Sprr2a2, Ddx3x, mt-Nd4, Psap, mt-Nd3, Pld3, Col1a2, Prdx6, Wnt6, Rpl41, Prdx1, Cdk4, Anxa5, Gm8113, Slc39a8, Stxbp1, Atp1a2, Krt36, Pycr1, Igfbp7,
Axin2, Nisch, Gstm7, Muc2, B3gnt7, Krt7, Slc25a4, Tfrc, Itgb1, Sparc, Cd24a, Il11, Dkk3, P4hb, Myl12a, Nap1l1, Actb, Ttc3, Gpc4, Srsf3, Actr2, Ptprz1, Phldb2, mt-Co3, Pik3r3,
Krt23, Saa3, Cachd1, Cdh13, Itm2c, Ptma, Kitl, Pde9a, Ptgr1, Dbn1, Sec14l1, Robo1, Plat, Ywhaz, Nanos1, Lgr5, Otop1, Slc38a6, Gpc1, H1f0, Fxyd6, Atp6v0c, Rtn4, Pebp1, Glul,
Ccdc3, Tbx3, Prrc2b, Sting1, Map4, Picalm, Svopl, Minpp1, Tcf12, Maged1, Ddx5, Gm29216, Scd1, Mcl1, Col4a1, mt-Co2, Tnc, Abca1, Tmem123, Igfbp5, Brd7, Cadps, Trp53inp2, Arf3, Cd151,
Lypd8, Sptbn1, Tspan12, Trf, Sqstm1, Muc17, Hnrnpa3, Fgfrl1, Mmp13, Tmem64, Hnrnpk, Pmp22, Stra6, Fth1, Wdr6, Hspa5, Bgn, Tead1, Gstm5, Spp1, Serping1, Tspan5, Atp6ap1, Arpp19, Serinc3,
Socs3, Serinc1, Tmem59, Ptprj, Mmp3, Prss56, Wnt10a, Eno1b, Ifitm1, Gnas, Lrrc45, Skap2, Gtf2i, H2-D1, Eif4a1, Myl12b, Cp, Jchain, Fcgbp, Tmsb4x, Zg16, Cxcl14, Tuba1a, D630039A03Rik, Purb,
Slc31a1, Cfl1, Clcn3, Actn4, Adam12, S100a6, Skp1, Msn, Phlda1, Prdx2, Grn, Igkc, Sec61a1, Arf1, Pgm2l1, Eif4g2, Tle1, Capns1, Tcf4, Tnks2, Calm2, Hsp90b1, Actg1, Lmo7, Ppib,
Reg4, Tubb2a, Nopchap1, Sox4, Cacul1, Cd63, Nupr1, Syt11, Smoc2, Lama3, Tet3, Stx7, Cd177, Rnh1, Pafah1b1, Morf4l1, Tax1bp3, Agrn, 9530068E07Rik, Aspa, Eif3a, Ldb1, Exoc4, Ssr3, Eml1,
H3f3b, Aplp2, Arhgef26, Ywhaq, Sumo2, S100a9, Chmp4b, Anp32a, Tceal9, Col4a2, Dkk2, Kif1b, Ywhae, Tsc22d1, Slc23a2, Aldh1a3, Rnf43, Stmn1, Sprr2a3, Wif1, Map4k4, Ddb1, Ptgfrn, Lamb3, Cnn3,
Tenm4, Slc3a2, Atp6-ps, Gdf11, Ddx6, Mapk6, Spock2, Wnk1, Amot, Etv5, Clca4b, Ifitm3, Igha, Zfand5, Msrb3, Timp2, Gnai2, Copa, Wdr26, Tpm4, Paqr8, Znrf3, Cd47, Itgav, Macroh2a1,
Tubb2b, Anxa4, Ereg, Nfe2l2, Col1a1, Focad, Dcn, Eeig2, Gpcpd1, Hnrnpa2b1, Slc30a2, Mmp10, Atp11a, Ctnnb1, Mmp14, Thbs2, Tubb5, Klk1, Lyz1, Sypl1
